A-CA-04-2009(H1N1)_Day3_22532695_GSE36328
Homo sapiens, Harmonizome dataset GEO Signatures of Differentially Expressed Genes for Viral Infections

Study: GSE36328
Link: http://www.ncbi.nlm.nih.gov/geo/query/acc.cgi?acc=GSE36328
Set type: virus perturbation
Association: gene-virus associations by differential expression of gene following viral infection
Measurement: gene expression by microarray

Increased expression (300):
TTC9, DCK, CCL4, RSAD2, TREM1, GTF2F1, CLINT1, XAF1, TMEM171, RETNLB, EIF2AK2, IFNB1, SLC7A5, EIF3C, SNX7, SFMBT1, FCGR1A, EME1, TOR1AIP2, IFIT2, CKAP2, DAXX, CLU, IFIT1, BIRC5,
CH25H, LYPD8, UPK3BL1, CXCL3, FKBP2, RASSF2, LAPTM5, MELK, STING1, GBP5, RNASET2, RIPOR2, MRPS18A, LCP1, FLACC1, CASP4, CHRNA7, SHISA8, CD244, FAM167A, MMP8, RAB8B, NUSAP1, CDCA8, MLKL,
CCL2, THBS1, CLSPN, NACC1, REG3G, TNF, CD300LD, MS4A6A, CTPS1, TIMP1, ZC3HAV1, ATP1B3, CXCL2, ACOD1, SLFN13, OAS2, FANCD2, GLOD5, SIGLEC9, CLEC7A, BANK1, SEC61G, APOBEC1, SGO2, PROK2,
MSR1, HAVCR2, TLR2, FYB1, PROZ, IPO5, OR6B1, SLC15A3, RAB37, CLEC5A, CHIT1, TNFSF14, RUBCNL, IL13RA1, ARL4C, IL12B, CCL3L3, B4GALNT1, LAG3, PIWIL4, N4BP1, EXT1, UHRF1, FXYD5, CYBB,
SLC26A4, CLEC4E, TIMELESS, RNF213, SFRP1, SNX10, CMPK2, DIAPH3, IQGAP2, CCRL2, IL6, CWC22, IL1RN, SNX5, HSH2D, IKBKE, NEIL3, LITAF, DDX4, CD300A, PMEL, KRT18, PPP2R2D, SCML4, TMEM167A,
RAB20, KIF23, CCL13, PIGN, SPATS1, AKR1B10, GSDME, TNFSF13B, CYP4F2, AIF1, NRIP3, TPD52, THY1, FGL2, PTPRZ1, TNFRSF9, IRF1, ARHGAP25, TICRR, SBNO2, MPEG1, GLA, IRAK4, EPHA2, TMEM67,
LILRB3, ASPM, COL11A2, ARHGAP11A, TIMM23, SMCHD1, MALT1, SLC29A3, HLA-A, STARD3, TROAP, MEFV, ZNF217, NAV3, SPATS2L, SHFL, ADAT2, STAT1, MBOAT1, LHX2, CD69, DDHD1, CTSS, AIDA, GTSF1,
FAM170A, LDLR, REL, INHBB, FAR1, GRAMD2B, ABL2, ADAMTS4, ATP6V1G3, AOAH, IHO1, GADD45G, SURF4, RAD18, IFITM2, LGMN, CASP7, CDKN3, PLAU, CTSZ, MRGPRX3, BTBD17, OOEP, COL5A3, IFNG,
CCNB2, GFI1, H3C4, JAML, SMC2, MARCHF5, NOXO1, IFI44, ELF1, CCL5, PKN3, CD47, KIF15, LEF1, MTPN, DBF4, ARHGAP30, DHX58, KIF14, PTPN18, CENPF, DCP2, IGF1, CSF2, SPN,
CEP43, RACGAP1, KLRD1, CD44, EPHB2, SCARB2, CP, GDF3, TNIP3, BOLL, GATM, PRR11, SLAMF9, HOXA10, GNB4, MDFIC, ISG15, RNF19B, ADAM8, LY6E, RGS1, XRN2, LILRB4, VCAN, GBP7,
AFG2A, INTS7, PPM1H, CXCL6, ADM, OR4L1, CDC25C, CSF1, ADRA1B, COQ2, DPY19L3, RTP4, XCL1, GBP2, SPON2, GRM1, HASPIN, C10orf62, ITGB8, USP25, AGRN, BATF2, FCER1G, DLGAP5, TRIM6-TRIM34,
RIPK1, GBP4, ANKFY1, STRA8, CENPE, ZBTB5, SERP1, RAB11FIP1, AFTPH, CFB, CTSC, BMP2K, PLK1, EMILIN2, TGFBI, TTC39B, PML, GPR141, LY86, DENND2D, IL18BP, BIRC3, TMEM168, UBE2L6, ISG20

Decreased expression (300):
CYP2F1, TFF2, CYP2E1, KCNJ14, AGMO, GPR155, FGFR2, CAV1, ZBTB4, PXDN, BPIFA1, MYH7, SS18, SCGB3A1, GLB1L3, RBP4, ALDH9A1, MAP3K12, KANK4, MYG1, PHPT1, TSPAN18, ACSL1, TUB, ZNF32,
KCNIP4, PERP, INMT, JCAD, MYLIP, GPRASP1, ZNF583, CAVIN2, RNF146, TMT1A, FARP2, PLEKHA5, COL8A1, RHBDL1, C3orf18, CPNE5, GLUL, FMO3, MAP3K6, ADD3, NHLRC2, FBXO3, PHLPP1, ABCA5, ACAA2,
ADH1C, CDKL5, MOGAT1, EDARADD, SLC39A13, CD300LG, HLF, DSP, UBL3, PLEKHH3, LEP, ADAMTS19, LATS2, MYL12A, SRPK2, LAMA3, INSR, CA14, GRIP1, ITPRIPL1, CDKN1B, LIMS2, GRIA3, DMD, PIK3R4,
SLC35F3, SULT1E1, FRY, VSNL1, RORA, TSC22D3, AMHR2, SEC14L2, UBE3B, SWAP70, MPP7, BAIAP3, GRIN2B, MME, ZEB1, SESTD1, PRKN, BAIAP2L1, FAT3, SVOPL, TMEM150A, NANOS1, COL8A2, KLHL29, CLDN12,
ADARB1, RET, MOSMO, TMEM45B, TCERG1L, NOBOX, PCNX1, SCUBE1, MMGT1, TMEM47, SGCE, TXNRD3, EPB41L4B, KLC4, RAB3C, SDHA, RPL23, SLC23A1, ZNF251, CHST3, TSLP, ARHGEF4, SLC2A8, TMEM178A, MPPED2,
RELN, NFIC, LRRN2, TNFRSF21, XPR1, BBS9, PARD6G, PAIP2, GPD1, LYSMD4, USP30, ROBO2, FGF1, ZNF354A, MFAP4, DUOXA1, PLA2G3, ERCC5, IFNGR1, ACSM3, TTL, SCRN3, ARMC1, UPK3B, PRKD3,
LIPF, CAV2, PPM1L, TMCC3, DBP, TSPAN2, DYNC2H1, RNF167, TMEM184C, FMO5, PER2, CA11, PPM1B, CLEC4G, CFAP96, ENPP2, RNF180, UBE2H, ADGRL3, TENM4, CLEC1A, TMOD2, C12orf57, SH3RF1, NTM,
VAV3, CSAD, MTSS2, ALMS1, TTLL7, SAMD12, NEGR1, SLC9A3, BOC, GOLGA2, LXN, CHADL, ATXN1, PALMD, ABHD4, SLC6A4, C11orf87, PLEKHA3, TBC1D16, FTSJ1, PHTF1, PDGFA, SLC5A6, BNIP3, P4HB,
MYO5C, HS2ST1, FANCG, FBLN5, WEE1, YPEL4, CTNNAL1, NR3C1, PHETA1, POGLUT1, PKD1, CDC42BPA, TYW1, NETO1, PDK1, SMAP1, JUND, ALDH1A1, SLC25A10, GBE1, SYT3, MAP3K9, BRSK2, PURB, WWTR1,
QSER1, FHIP1B, FRMD6, ABCG2, MYF5, CADM1, VSX1, CYTL1, PCDHAC2, CPE, CRADD, NGRN, ZFPM2, HHIPL2, EHD4, PRPF6, MBTPS1, FBXO31, HYAL1, DENND11, ZNF398, CASD1, TRIM28, OR5M3, ING1,
SUMO1, AASS, IFT46, SRR, THSD1, SHLD1, CNN1, IGFBP3, SCN3B, SAMD4A, NEK9, EBF3, TMEM59, NBR1, TBC1D22A, EMC1, NEK7, CRYM, CA12, CNPPD1, KANK3, ECSIT, GRM2, FMO2, NDRG4,
MANBA, KRTDAP, SBDS, SCNN1B, MAP1LC3B, RPL7, ANKRD40, ABCA6, CYP2B6, EML1, APCDD1, H2BC11, NHERF4, JAG1, ITGA8, FAM161A, PPP1R16B, NKAIN1, SLC2A13, CYP4B1, DENND2C, RAB11FIP2, CIDEC, ZHX3, SPATA3
